Organism: Homo sapiens
Source: Harmonizome dataset LINCS L1000 CMAP CRISPR Knockout Consensus Signatures
Set type: gene perturbation
Association: gene-gene associations by differential expression of gene A following perturbation of gene B
Measurement: gene expression by L1000 assay

Increased expression (250):
ARPP19 MAP7 SCNN1A IMPA2 GUCY1A1 RRAGA CHKB SLC27A2 MYO5C RPS4Y1 HMGB3 SERPINB6 SLC5A6 PLN SPARC WFDC2 ASH2L UNC13B ALDH1A1 ANXA3 ZBTB18 EMP2 PTGIS TIMP3 LRRC15
SPRED2 STXBP2 DNAJA3 MS4A6A TMSB15A THBS1 PBX1 LGALS13 EPCAM MMP11 NBL1 FXYD6 PTPRD SFTPA2 ALDOC SHTN1 CASP10 GASK1B PER3 MAP3K5 PLPBP SRSF1 SORBS1 BST2 ESRP1
ATP11B ASPN SPTSSA MOXD1 TADA2A CD300A MSLN NEBL CD93 CAVIN2 CDH1 JPT2 SLC47A1 KIF20A GREB1 HIPK3 SVIL KLHL23 FZD5 OTULINL PCYOX1 ACSM3 GCA CD200 CELSR1
COQ2 NKX2-1 TCF21 ANKS1B IGFBP5 SORT1 NEDD9 DPYSL3 PCK1 PAN2 SIRT3 ARID4A ACE2 ACSL5 GIPC2 CIT DCXR GNG10 GPC3 RNF144A ALDH3A2 SREBF1 AGR2 BIRC5 SFRP4
LAPTM4B MTHFD1 PRUNE2 HPGD CCNA2 BNC2 BCL2 ZNF189 LAGE3 ERLIN2 CAPRIN1 BSPRY RNPS1 GLO1 DDHD2 SULF1 ADGRG6 CASP1 VANGL1 RHOT1 SPON1 CPVL MEIS2 GUSBP3 WFDC1
ELOVL5 MTMR11 NR2F2 ENO1 PAIP2B MAGT1 PDE4B NUDT21 ADCY3 CSE1L SLC35E2B CACNA2D2 MEX3D DCTN4 XRCC6 RMND1 GALNT6 MCF2L ILK ACP3 ACADM DAPK1 DLGAP5 DACH1 FAM13A
SPARCL1 SLC25A6 CDC42EP3 LMNB2 TMEM230 ATRAID MTARC1 PJA2 LOXL1 RUFY3 PMM2 KHDRBS3 IFRD2 SLC35A5 NQO2 PGC NID1 NR2F1 TIA1 RNF38 ENO2 GJA1 ADCY9 DGLUCY C1QBP
SNRNP25 DCHS1 CLDND1 FASN MARCHF7 CADM1 CETN2 SLC26A2 ID4 ACADL CDS1 NDN RHOB TMOD1 B3GNT1 SFTPB RPS5 GPD1L KIF1B ECI1 CNPY3 PIP4K2B AMACR RGS1 LMO3
PSMD13 IRF8 H1-10 CRNKL1 MMP12 NRN1 DET1 AKR7A2 SCD C7 BCL11A MRPL17 ECI2 ZSCAN31 COL10A1 CILP PRKDC CYB561 FZD6 PDLIM3 LIG1 ECHDC2 CAND1 APEX1 BPHL
NCAPD2 DTWD1 SAMHD1 SIAH2 EXOC5 CD1D AP2B1 FBLN5 DLK1 JAM3 IFITM1 SF3B3 EPAS1 DAG1 SERPINA1 SPAG16 RNF43 MYH10 ACO2 PUM2 CDC42EP4 GINS1 AKR7A3 DIAPH2 ALPK3

Decreased expression (250):
SSBP2, MT1X, SCGB2A2, KRT14, POU2AF1, CHI3L1, CXCL8, S100A9, CEBPA, AKR1B10, CYP1B1, KRT17, NFATC3, KRT15, HMGCS1, NT5E, ASS1, KRT23, AKAP8, CP, KRT7, S100A11, HMOX1, MT1F, CRYAB,
PLK2, TIMM22, BTG1, PAX5, MT1H, CXCL5, FKBP11, SCGB1D2, TGFBI, HK2, MT1E, HSD17B2, FTH1, RND3, FGB, GADD45A, SLPI, ZIC1, STC2, TRIM29, CTSD, VAMP1, CDKN1A, NEAT1, S100A2,
MT1G, S100A8, CD79A, MT1HL1, HSPA1A, FABP5, XYLT1, AMDHD2, ADA, RTN2, JCHAIN, XIC, TM4SF4, TFRC, S100P, GABRP, GRB7, SLC2A6, MGLL, STK26, TENT5A, TM4SF1, DNAJC2, KRT5, FGG,
PKP1, RASGRP1, ANXA1, SPINK1, CHAC1, LGALS3, P2RX5, ASNS, IGF2BP3, CSRP2, KRT19, MET, PTK2B, ANPEP, MT2A, INAVA, EHHADH, H2BC12, PCOLCE2, SLC38A1, GBA1LP, MS4A1, MIR22HG, UCP2, BLNK,
G0S2, PI3, LCN2, RAP2B, RUNX3, GPNMB, SHC1, IER5, ZNF91, RAB9A, INPP4B, KRT16, LYPD3, CFD, HMGA1, SQSTM1, LMNA, PERP, PTN, SNAI2, TAGLN2, VTCN1, DUSP5, IGFBP1, CLTB,
MXI1, FCGR2B, MICB, CXCL1, MT1M, GAREM1, MMP9, BCL3, SERPINB5, FST, HTRA1, TRIM8, LCK, AHNAK, TGFA, BASP1, MB, MAP1LC3B, INHBB, GPR137B, CD40, QSOX1, HLA-DQA1, BPGM, FGA,
PSMD4, PTGDS, ANXA4, PDLIM4, TUFT1, EIF5, TUBA4A, MYC, PARP8, STAB1, MMP7, SH3BGRL3, TSPO, GALNT1, GOLGA8A, CHI3L2, EFHD2, IL6, SCRG1, DIPK1A, RAMP1, IGFBP4, PGAP3, RRAGD, DSG3,
TIMP4, TWF1, MAMLD1, VEGFA, UPP1, SLC6A14, CEBPG, S100A10, EMP1, GSDMB, NOTCH3, PLXND1, HMGCS2, ORM1, MUC5B, OXTR, GCLM, FAM110B, PAPSS2, LSM5, VASP, ABHD3, STK17A, ATOX1, BUD31,
HCRT, CRABP2, TFPI, PPP1R16B, PEA15, RELB, BIK, WTAP, MZB1, SWAP70, ATP2B2, GABBR2, REG1A, DOK5, VNN2, AKR1B1, SCPEP1, LHFPL2, RGS3, BAMBI, UFC1, HSPA2, CAST, RHOF, PPP1R3C,
DNAJB2, WASL, ZMAT3, CXCL6, NRCAM, CEBPB, TP63, NEU1, GLDC, MAFG, SYNM, CSTA, TRAPPC6A, SPON2, BCAS4, PIM2, CLDN5, PLAAT3, POLR2J2, MINK1, FOXD1, SLC2A1, NUPR1, GRIK2, LRP4

Gene list: EGR4
early growth response 4.  (NCBI Entrez Gene Database, 1961)
Link: https://ncbi.nlm.nih.gov/gene/1961
